Gene list: 17beta-estradiol_mouse_uterus_GSE38800_ligand:124
Species: Mus musculus
Database: Enrichr library Ligand Perturbations from GEO
Study: GSE38800
Set type: genes differentially expressed after treatment with a ligand
Resource: http://www.ncbi.nlm.nih.gov/geo/

Up-regulated or higher (395):
Tmed10, Actc1, Ddx39a, Rhoc, Cox7a2, Bst2, Surf4, Birc5, Morf4l2, Ndufs5, Hbb-bt, Sec61b, Slc25a4, Fkbp2, Txn1, Cnn1, Eif5a, Perp, Hspe1, Rpl3, Anxa1, Ndufb6, Romo1, Hsp90ab1, Rbm3,
Snrpg, H2az1, Tuba1c, H2ac10, Cox8a, Erp29, Tuba1b, Banf1, Krtap4-6, Cd34, Krt7, Hba-a2, Uqcr11, Angptl4, Slc39a4, Dnajb11, Tpm4, Akr1a1, Cct5, Atp5f1e, Tbcb, Selenof, Ndufb9, Tmsb4x, Dynlt1b,
Ndufv1, Alyref, Eif3c, Tagln2, Rpn1, Tceal9, Elof1, Tmed3, Rbm14, Krt19, Hspa8, Rcc2, Pcna, Tagln, Pclaf, Gpi1, Atp5pd, Ubl4a, Hmgn2, Ndufa5, Rpl41, Ssrp1, Cox6c, Naa38, Ccnb2,
Mif, Hnrnpm, Pycard, Pdap1, Rpl39, Psmb10, Sdhb, Atp5mk, Psma6, Slc25a5, Maged2, Dhcr24, Uqcrc1, Ramp3, S100a10, Sdhd, Cfb, Atp5mc2, Ldlr, Rnf128, Eif4h, Lum, Tufm, Mrpl33, Cops6,
Mrpl14, Hmgn1, Psmb4, Rbbp7, Htra1, Sparc, Krt18, Wdr1, Clu, Thyn1, Cotl1, Csrp1, Ctsb, Serpinf1, Ezr, Nucleolin, Selenow, Ppp1r14b, Odc1, Ceacam2, Atp5f1c, Ybx1, Paox, Ranbp1, Snrpf,
Pcp4, Ly6c2, Lars2, Muc20, Ndufb2, Ahsa1, Fkbp10, Mrps16, Galnt12, Chchd2, H2ax, Tubb5, Uqcr10, Tmed9, Nudc, H3f3a, Txnrd1, Vim, Cbr2, Rnaseh2c, Vdac3, Rpl22l1, Tnni2, Capzb, Coa3,
Atp5f1a, S100a6, Bcat1, Rpl7a, Hint1, Cacybp, Nenf, Ndufa13, Clca1, Bspry, Erh, Mdh2, Mcm5, Ehd1, Prdx2, Hnrnpab, Ldha, Cks1b, Lig1, Magoh, Arpc1b, Dnajc15, Col3a1, Hmgb1-rs17, Dynll1,
Pigt, Atp5mc3, Krt8, Rasl2-9, Col6a1, Atp5po, Myl6, Aurkaip1, Psmd3, Ndufs6, Vdac1, Pgk1, Vkorc1, Ufc1, Ppa1, Hmgb2, Ctsh, Rcn3, Ssr4, Dnajc19, Ltf, Cldn7, Ifi27l2a, Hnrnpu, Nedd8,
Psmb3, Etfb, Mrpl12, Ran, Cox14, Rpsa, Rnpep, Rps2, Lgals3bp, Myl9, Rpl36al, Atp5mc1, Ckap4, C3, Hddc2, Krt5, Tpm2, Mrfap1, Psma1, Phb2, Cndp2, Nhp2, Anp32b, Hnrnpa3, Des,
Prxl2a, Npm1, Ndufb7, Flna, Erg28, P4hb, Lsm4, Impdh2, Manf, Cox5b, Ckmt1, Psma5, Aldoa, Psmb5, Incenp, Rps26, Ndufb11, Dctpp1, Tspan1, 3000002C10Rik, Creld2, Rpl15, Anpep, Pomp, Ebp,
Cox4i1, Gpx1, Serpina1d, Bcl2l15, Coxfa4, Eif3l, Actg2, Sec61a1, Col6a4, Lrrc58, Lmna, Plp2, Tubb2a, Actr3, Mrps28, Ap1s1, Dio2, Rtp4, Polr1c, Slc39a7, Ccdc12, Cdc20, Cct2, Suclg1, Ndufb8,
Mydgf, Grb7, Serpinh1, Cox7b, Pdia3, Rps27l, Mrpl20, Fbl, Myh11, Plac8, Mcm6, Hspd1, Ndufb10, Rpl27, Hsp90b1, Calm2, Igfbp7, Padi1, Sh3bgrl3, Eef1g, Ndufb4, Park7, Edf1, Eif3b, Ddost,
Clic1, Gnb2, Atp5mf, Hspa5, Nme2, Psmb6, Ndufa9, Atp5f1b, Atp1a1, Ifitm3, G6pdx, Crip1, Txndc17, Pcbp1, Uqcrh, Cs, H2ac20, Sumo1, Tpi1, Nme1, Rnaset2b, H2aj, Fmc1, Uqcrb, Smdt1,
Psma2, Tpm1, Uqcrc2, Sec61g, Pgcka1, Lsr, Hsp90aa1, Taldo1, Gsto1, Mylk, Actg1, Cox5a, Ca2, Plet1, Tubb6, Sem1, Oaz1, H1f10, Cnih1, Rpl35, Gmnn, Pgam1, Serf2, Anxa2, Lgals1,
Ppp1ca, Atp5me, Sod2, Golm1, Dbi, Gale, Tgm2, Cct7, Psma7, Atp5pf, Uqcc2, Calr, Rpn2, Polr2l, Cox6a1, Chchd1, Uqcrq, Acta2, Pcolce, Col1a2, Cyc1, Hmga1, Ndufa1, Acta1, Rab5if,
Hnrnpf, Col1a1, C1qbp, Ndufc2, Elob, Gps1, Sprr2f, Timm13, Gng5, Hba-a1, Mrpl28, Pdia6, Cdc37, Prmt1, H2ac1, Mal2, Ckb, Cd24a, Urah, Rplp0

Down-regulated or lower (205):
Serping1, Plpp3, Rps23, Ppp3ca, Pcmtd1, Bdh2, Chac2, Apoe, Gas5, Mmp14, Rarres2, Hdac5, Rps16, Rpl5, Use1, Zbtb4, Mmp11, Ppp1r21, Aqp1, Pamr1, Cdkn1c, Zfp503, Rgma, Meis2, Rbm5,
Eif4a2, Prnp, Rdm1, Neat1, Acbd4, Cttnbp2, Gstm1, Rpl7, Penk, Rpl12, Son, Spmip4, D10Bwg1070e, Cfh, Mfge8, Cox7a2l, Eif3h, Rps27, Selenbp1, Rpl23, Rnase4, Itm2b, Rpl13a, Mgp, Csnk1e,
Luc7l3, Cfd, Lzts2, Gas6, Rps5, Mmrn2, Fbln1, Smim48, Cldn5, Rps21, Pura, Irf2bp2, Cd72, Haus4, Kcnj8, Tpt1, Rplp2, H2az2, Ddx5, C1s1, Pacsin3, Clasrp, Malat1, Rpl37a, Selenbp2,
Fth1, Ddx17, Sprr2a1, Map1lc3b, Snrnp70, Fxyd6, mt-Co2, Cst3, Chchd10, Txnip, Ccdc85b, Serinc1, Mapk8ip3, CCL21C, Ldhb, Timp3, Rabac1, Fabp4, Lyz2, Prelp, Tcf4, Fau, Rpl19, Hnrnph1, Uba52,
Eef1a1, Nudt11, Gstm3, Dhx30, Cpe, Zc3h11a, Rpl22, Sun2, Pagr1a, Atf5, Rps7, Zfc3h1, Mt2, Arhgef25, Plekhs1, Rpl18a, Rpl9, Pdzrn3, Rps4x, Dbp, Rps14, Nisch, Zbtb20, Ptprz1, Zfp36l1,
Cd83, Rgs2, Sparcl1, Mat2a, Rps9, Galnt15, Csf2ra, Rps3a1, Erdr1x, Rps19, Srrm2, Fhl1, Hbegf, Tbx3, Plekho1, Pdxk, Rps12, Fermt2, Nbl1, Igfbp6, Cdca4, Btg1, Rpl17, Inmt, Htra3,
Cxcl12, Tgfbi, Slc6a6, Rin2, Sqstm1, Gm6607, Adnp2, Rsrp1, Rps20, Fbxo32, Rpl30, Abhd4, Ccn2, Ifitm1, Dusp26, Gsn, Rps28, Sfrp2, Cfap90, Echdc2, Tmem158, Efemp1, Rps3, Dcn, Ppib,
Ndrg1, H3f3b, Sun1, Gabarapl1, Rspo1, Rpl34, Rps6, Aldh6a1, Ndrg2, Timp2, Rps24, Numa1, Rack1, Rpl26, Cavin2, Itgb5, Rpl13, Rpl23a, Matn2, Rps29, Klk1b24, Laptm4a, Rplp1, Rpl38, Wtip,
Lims2, Rps8, Ltbp4, Crybg3, Selenop
